HUNK KO MOUSE GSE14226 SAMPLE 1455
Mus musculus, KEA3, kinase perturbations GEO library

Content: genes that change after a single kinase is perturbed (GEO study)

Genes (311):
1500002F19Rik, Stk26, 2700079J08Rik, Selenoh, Snorc, Bkgd, 6430706D22Rik, 6820431F20Rik, Aatf, Abcg2, Adgra3, Akap12, Aldoc, Alpl, Anpep, Aqp5, Areg, Arhgap8, Arhgef1, Arxes2, Atp1a2, Atp6v1c2, AU020206, Aurkb, Iftap,
Bach2, Bag5, BC005685, Bex1, Bex2, Bex4, Bhlhe40, Bid, Blvra, Bmyc, C1qc, C1qtnf12, Cald1, Ca12, Ca6, Cavin2, Ccnb2, Ccnd1, Cd44, Cd74, Cdc7, Cdca7, Cenpa, Cfap20, Cfap36,
Chn2, Cibar1, Ckap2, Clca2, Col11a1, Col18a1, Col2a1, Col4a5, Col4a6, Col9a1, Col9a2, Col9a3, Comp, Cpd, Crtap, Csgalnact2, Csn3, Csnk1e, Cstf2t, Ctbp2, Ctdspl, Ctnnal1, Ctsc, Cxcl10, Cystm1,
Dapk1, Dcakd, Dcpp2, Ddi2, Deptor, Dgkz, Dnmt1, Dsp, Duoxa1, Dusp6, Dyrk3, Egln3, Eid1, Emid1, Emp1, Enah, Epha2, Eras, Errfi1, Mela, Etnk1, Etv1, Etv5, Evi5, Evl,
Ezh2, F2r, Fads1, Fam174b, Fam3c, Fblim1, Fbln2, Fbxo17, Fgfr1, Fgfrl1, Fzd9, Gabrp, Gbp2, Gbp3, Gemin8, Ggta1, Gldc, Gm2710, Gm5643, Gm8615, Gng12, Golim4, Gpsm2, Gramd4, Gsdme,
Gtpbp3, H19, Hey1, Hlf, Hmmr, Homer2, Hsd3b7, Htra2, Hunk, Ier3, Ifit1, Ifit2, Ifit3, Ift74, Igfbp2, Igtp, Iigp1, Inhbb, Irgm1, Irs1, Itga6, Itpr1, Kbtbd2, Kcnn4, Kctd17,
Kit, Klc3, Klk7, Krt5, Krt6a, L3hypdh, Lama3, Lamb1, Lap3, Lbp, Lbr, Lce3a, Lgals7, Lig3, Lmcd1, Lpcat1, Lypd3, Mad2l1, Maoa, Mcm6, Mdk, Med30, Mettl9, Mfge8, Mki67,
Ms4a6b, Ms4a7, Mtss1, Myg1, Ncald, Ncapd2, Nfib, Nfxl1, Nhsl1, Nipsnap1, Npepl1, Npnt, Nr4a1, Nt5dc2, Nudt4, Nup153, Nup160, Nup37, Oasl2, P3h4, Patz1, Pcbp4, Pde9a, Pdlim4, Pdxp,
Pdzrn3, Peg3, Pglyrp1, Phc1, Phc2, Phlda1, Pkp1, Pla2g7, Plekhb1, Plk2, Podxl, Pola1, Pold2, Pot1a, Ppfibp2, Ppic, Ppid, Prom1, Pros1, Pten, Ptgr1, Ptprc, Ptx3, Pygl, Racgap1,
Rad1, Rad21, Rap1gap, Rbp7, Rcn2, Rdh11, Rhno1, Rpa3, Rsad2, Ruvbl1, S100a14, S100a16, S100a9, Scarb1, Secisbp2l, Sema3b, Serpine2, Sgk1, Shf, Shisa2, Siral2, Ski, Skp1, Skp2, Slc16a1,
Slc38a1, Slc38a3, Slc6a15, Slfn4, Smc2, Smo, Smox, Smyd5, Snx1, Socs2, Sox2, Spag5, Sparcl1, Spr, Spred1, Spred2, Spry2, Sqle, Srebf1, Srgn, St6galnac4, Stac2, Stard3, STRA13, Tceal8,
Tesc, Tfrc, Tgfb3, Tgfbi, Tgif2, Tgtp1, Tinagl1, Tk1, Tm4sf1, Tm7sf3, Tmem106c, Tmem223, Tmem47, Tmem54, Tnc, Tpd52l1, Tpst1, Trf, Trim11, Trim46, Tspan2, Tspan7, Ttc8, Ttk, Ttpa,
Ubald2, Ube2t, Usp22, Usp24, Utf1, Wsb1, Zdhhc20, Zfp239, Zhx1, Zfp422, Zwilch
